# LJP006 HME1 24H-NVP-TAE684-0.12

Organism: Homo sapiens
Source: Enrichr library LINCS L1000 Chem Pert
Set type: genes differentially expressed after treatment with a drug or compound
Resource: https://clue.io/

Up-regulated or higher (132):
PBXIP1, GULP1, ACTG2, RNASE4, NBR1, PTGER4, PALLD, RND3, DIAPH2, IRS1, CHN1, ITPR3, VAT1, SAT1, LRP10, RGS2, CD55, IFITM1, WDTC1, SPSB3, FOXO4, IGF1R, GJA1, AKAP12, SSPN,
ABCG2, QPCT, IFI27, MVP, IRF6, IFI6, GLRX, CTDSP2, LAMA3, ADAMTS1, MAOA, DUSP4, SST, CITED2, AREG, NID2, LBH, STON1, AOX1, BTG1, PERP, FGB, HLA-E, H2BC5, SOD2,
NDRG1, CFD, TMEM47, PLBD1, IDS, IGFBP5, S100P, YPEL5, CTSB, SGK1, MEIS1, DCN, DUSP22, GALC, BNIP3L, TNFAIP2, SQSTM1, LGALS3, SELENBP1, TNFSF10, PTGER2, CXCL5, RARRES1, ACKR3, DNAJB2,
ADA2, ZMIZ1, CBX7, SERPINB9, ATXN1, SPON2, GREM1, IGFBP7, MARCHF8, TSC22D3, HBP1, FCGBP, NAMPT, SLC2A10, PDK4, TFPI, GPNMB, ST6GALNAC2, IRS2, AMIGO2, IL1R1, HSPB8, TUBA1A, RNASET2, HBB,
SOX4, TFPI2, PAPSS2, FTH1, NCF2, PLIN2, ADAM10, MYO1D, TPP1, RB1CC1, RIOK3, AHNAK, MXI1, CDIPT, MAN2B1, CDK19, STK38, GPR137B, IGBP1, CEBPD, LXN, S100A8, ANXA1, LOC100505650, HECA,
COL4A5, LY75, LAMP2, LTBP1, GRN, C14orf132, H2AC6

Down-regulated or lower (73):
- AKR7A2 (aldo-keto reductase family 7 member A2)
- APBB2 (amyloid beta precursor protein binding family B member 2)
- ATP6V0E2 (ATPase H+ transporting V0 subunit e2)
- AURKA (aurora kinase A)
- BIRC5 (baculoviral IAP repeat containing 5)
- CCNA2 (cyclin A2)
- CDC42 (cell division cycle 42)
- CDCA3 (cell division cycle associated 3)
- CIT (citron rho-interacting serine/threonine kinase)
- CKS2 (CDC28 protein kinase regulatory subunit 2)
- CNN3 (calponin 3)
- COPS7A (COP9 signalosome subunit 7A)
- CTPS1 (CTP synthase 1)
- DCK (deoxycytidine kinase)
- DHCR7 (7-dehydrocholesterol reductase)
- DLEU1 (deleted in lymphocytic leukemia 1)
- EBP (EBP cholestenol delta-isomerase)
- EIF4E (eukaryotic translation initiation factor 4E)
- ELOVL6 (ELOVL fatty acid elongase 6)
- EMG1 (EMG1 N1-specific pseudouridine methyltransferase)
- EZH2 (enhancer of zeste 2 polycomb repressive complex 2 subunit)
- FABP7 (fatty acid binding protein 7)
- FASN (fatty acid synthase)
- FEN1 (flap structure-specific endonuclease 1)
- FOSL1 (FOS like 1, AP-1 transcription factor subunit)
- FOXM1 (forkhead box M1)
- GABBR2 (gamma-aminobutyric acid type B receptor subunit 2)
- GINS2 (GINS complex subunit 2)
- GRIA2 (glutamate ionotropic receptor AMPA type subunit 2)
- H4C3 (H4 clustered histone 3)
- HACD3 (3-hydroxyacyl-CoA dehydratase 3)
- HMGCS1 (3-hydroxy-3-methylglutaryl-CoA synthase 1)
- HMMR (hyaluronan mediated motility receptor)
- IDI1 (isopentenyl-diphosphate delta isomerase 1)
- IFIT1 (interferon induced protein with tetratricopeptide repeats 1)
- INSIG1 (insulin induced gene 1)
- KIF18B (kinesin family member 18B)
- KIF20A (kinesin family member 20A)
- KPNA2 (karyopherin subunit alpha 2)
- LBR (lamin B receptor)
- MSMO1 (methylsterol monooxygenase 1)
- MYCBP (MYC binding protein)
- NET1 (neuroepithelial cell transforming 1)
- NME1 (NME/NM23 nucleoside diphosphate kinase 1)
- NRN1 (neuritin 1)
- NTRK2 (neurotrophic receptor tyrosine kinase 2)
- PAICS (phosphoribosylaminoimidazole carboxylase and phosphoribosylaminoimidazolesuccinocarboxamide synthase)
- PBK (PDZ binding kinase)
- PHLDA1 (pleckstrin homology like domain family A member 1)
- PLK1 (polo like kinase 1)
- POLR3K (RNA polymerase III subunit K)
- PSMD11 (proteasome 26S subunit, non-ATPase 11)
- QDPR (quinoid dihydropteridine reductase)
- RAD23B (RAD23 nucleotide excision repair protein B)
- RAD51C (RAD51 paralog C)
- RPA3 (replication protein A3)
- SCARB1 (scavenger receptor class B member 1)
- SCD (stearoyl-CoA desaturase)
- SNRPD1 (small nuclear ribonucleoprotein D1 polypeptide)
- SNRPG (small nuclear ribonucleoprotein polypeptide G)
- SPP1 (secreted phosphoprotein 1)
- SQLE (squalene epoxidase)
- SRM (spermidine synthase)
- SRSF7 (serine and arginine rich splicing factor 7)
- TACC3 (transforming acidic coiled-coil containing protein 3)
- TCL1A (TCL1 family AKT coactivator A)
- TPX2 (TPX2 microtubule nucleation factor)
- TRA2B (transformer 2 beta homolog)
- TRIP13 (thyroid hormone receptor interactor 13)
- TUBB4B (tubulin beta 4B class IVb)
- UAP1 (UDP-N-acetylglucosamine pyrophosphorylase 1)
- UBE2S (ubiquitin conjugating enzyme E2 S)
- USP13 (ubiquitin specific peptidase 13)
